# CPC013 VCAP 6H-hy-10992-10.0

Organism: Homo sapiens
Source: Enrichr library LINCS L1000 Chem Pert
Set type: genes differentially expressed after treatment with a drug or compound
Resource: https://clue.io/

Up-regulated or higher (16):
GPD2, ERG28, TRPM3, LIG3, DSG2, TMEM267, LSR, EP400, PSME2, KCNJ5, NR0B1, ADCY9, NOTCH1, OXCT1, MTNAP1, AMDHD2

Down-regulated or lower (44):
AKT1, ALDH3A1, ANO10, APEH, ARHGAP19, ARHGAP22, ASAP3, ATG12, CACNA1I, CAPG, CDC25B, CDKN2D, CHMP6, CREB1, DCAF8, DDR1, DNAH17, DPF2, DPP3, FAM135A, HEMK1, IDH2, IFT122, IL6ST, ITGA6,
KIAA0509, KRT31, LYRM1, MMP1, MTERF3, NABP2, OLFML2B, P2RY2, PLCB3, PROS1, RAMP2, RBCK1, REEP5, RGS10, SINHCAF, SMNDC1, UBE3C, ZBTB3, ZNF83
